Organism: Homo sapiens
Source: Harmonizome dataset LINCS L1000 CMAP Chemical Perturbation Consensus Signatures
Set type: small molecule perturbation
Association: gene-small molecule associations by differential expression of gene following small molecule perturbation
Measurement: gene expression by L1000 assay

Increased expression (212):
ARHGEF5, NDUFA8, ECH1, CLEC1A, MAP4K1, TIMP2, MBD1, GLT8D2, ETNK2, STXBP1, PCOLCE, HOXA5, CDK5, ANO10, PSTPIP1, CD3G, GNAL, DCHS1, CRABP2, IFI6, ABCD3, MAP2K6, FMO5, PSMB9, SPON2,
MBNL2, ABCB4, H1-4, AGBL5, CFI, CIDEA, CKS2, CEP112, APOE, IFI27, PXMP2, ABHD3, LZTS1, ECI2, PDPN, MYCN, PPM1H, TMT1A, SPC25, POU3F1, H2AC13, CYTL1, NAT1, CXCL14, S100B,
NDUFB11, FBLN5, KIF20A, COA1, H2AC14, CTNS, COX5B, CERS6, YPEL1, GPC4, NT5M, ATOX1, MAGED2, CDCA3, CORO1B, HEXB, TYRP1, PECR, H2BC14, ARHGAP28, SDF2, CPE, GRPR, RAB4B, MGP,
TMUB2, SNTA1, ATP5IF1, GRM4, RAC3, YIPF1, BLVRA, HLA-DRB6, PPEF1, PRPH, UROS, VAMP5, IFI44, CALHM2, MGAT5, TRPV1, OCEL1, PROS1, CHRNA9, MEOX2, MFNG, CAMK1, EMCN, SOX5, MRPL49,
GPER1, CADM3, HDAC1, CTSK, ANKRD40, CCNK, G6PC3, CST6, SKP1, MMP2, MPDZ, EMP2, DLX4, KCNMB4, TPK1, ROR2, PIGT, NDUFA9, ANO2, SDHA, GLCE, IL11RA, KANK3, DCC, HTRA1,
ARL6IP5, MCAM, KIT, HTR3A, CPS1, ATP1A2, ZNF771, RIMS2, TECR, PXMP4, GSTT1, NAGPA, ANG, ZNF385D, TAPBPL, PDE6G, CITED1, COL9A3, FBLN2, CLEC2B, EFCAB11, PAX3, MFAP4, SCN10A, B3GALT4,
DISC1, MMP10, SIRT2, RCBTB1, SLC25A30, MTUS1, IL16, SLC46A3, RHOBTB3, PPP2R5A, RALGPS2, CLEC3B, NDUFB8, IGFLR1, IFI35, CGA, APOO, ZNF76, ABCD1, SHMT1, SPATS2, PSMB7, PTPRC, C1R, IRX5,
ACSM1, ACSS3, LAGE3, IP6K2, HAAO, HERC6, LMAN2, LMO2, NAGA, PRKACB, DCXR, NDUFS6, SAP18, TSPAN13, KCNQ2, CCDC25, HMGN3, ABO, SOD3, CD81, GSTK1, MCUR1, SOX21, HSDL2, ENDOD1,
CALCRL, TNKS, TENM3, FBXO2, H1-5, NR1H3, NCAPH, IFIT1, STK10, TCTN3, DDX60, HABP4

Decreased expression (238):
VEGFA TREM1 RRP12 ID4 MOK NOP56 MYC INPP1 MPO MCFD2 CDC42EP2 OXSR1 PABPC4 PES1 PPAN NLRP3 HES1 FOSL2 EHD1 AEN KCNK5 KAT6B DPEP1 GTPBP4 RPP38
ADM NT5C2 SIRAL2 CRISP3 ZNF493 SYNJ2 ZZZ3 IPCEF1 TTC4 PLA2G1B PRTN3 OPRK1 ZNF133 AREG RASA2 INAVA LRRC47 ERBB4 PHLDA1 UPK3B IER3 LSM14B EIF3M KCNN2 SLC25A37
EREG CSNK2A1 TSPYL5 IKBKB VAV3 IL4R SERBP1 TCEAL4 PTPRR LIMK2 SEC23B PPRC1 MYO5C NAT10 CSPP1 PER2 LRRN2 ARHGEF2 ZNF556 THADA STAP2 SNAPC1 TASOR2 TERF2 LRRC8D
ZNF696 AGFG1 PUM3 SINHCAF URB2 ZNF692 JAG1 VPREB1 RAB3B RRAGA ESF1 MORF4L2 MAP2K3 TP53BP1 SLC23A2 DCX ARHGAP26 IREB2 PDS5B CHTOP ARID3A MAPK1IP1L CYP4F3 CNKSR1 TASP1
POLR3E PANK2 YARS1 ACTR3B ZBTB40 ATAD2B CAPN1 COA7 LRRC2 GRWD1 ZNF239 KPNA1 CNKSR2 POFUT2 IL1A DHDDS PHKB SERPINB2 CCND1 CLCC1 PEG3 SCMH1 ISG20L2 LMNA PHLDA2
FOXE3 AGTR2 CHSY1 CTPS1 PWP2 SPATA31F2P BIK NOL9 SIRPB1 DENND2D RRN3 ITPA OR2B6 WRAP73 SLC14A1 TMCC2 MICAL2 CGREF1 UBXN6 TYW2 MRTFA KDM5C BACH1 ACOT11 PADI4
RIPK2 SLC7A1 RBM47 DMXL2 GRB14 HTR1E NAA50 TAF1A MAMLD1 PFKFB3 SND1 PKM TRIM27 DVL1 UTP3 ABCA11P EPHA2 UBIAD1 PPIF TNS1 P2RY2 PRND GYPB JUN SERPINI2
PAWR PFKFB4 ARHGEF10L DCAF13 LRRK1 AZU1 ATRNL1 LINC01565 ARIH1 GPATCH1 ZNF512B KCNJ4 SERPINB5 PIM1 GNAZ NPHP4 WDR3 PLK3 PTCD1 QTRT1 PRPF38B CPSF4 RAB11FIP3 WT1 ANKRD6
CPA1 ADAP1 EEF1AKMT3 DUSP26 GFPT1 ACTN1 TMEM47 YJU2B SRCAP LRPPRC PATZ1 EIF3J SLC7A11 ZNF804A GBE1 PMAIP1 DMTN KRI1 METTL1 PID1 ZNF783 KAT5 ADSS2 PPCDC PDIA5
FOSL1 TMPRSS4 GTPBP2 OR7E14P MRM2 LRFN4 USP25 FAAH NDUFB2-AS1 HEG1 PTBP1 RCOR1 FCAR

Gene list: BRD-K29542628
